# APOBEC3G

Organism: Homo sapiens
Source: Harmonizome dataset CM4AI KOLF21J CRISPRi Gene Perturbation Atlas
Set type: gene perturbation
Association: gene-gene perturbation associations by differential expression of gene A following perturbation of gene B
Measurement: gene expression by RNA-seq

apolipoprotein B mRNA editing enzyme, catalytic polypeptide-like 3G. This gene is a member of the cytidine deaminase gene family. It is one of seven related genes or pseudogenes found in a cluster, thought to result from gene duplication, on chromosome 22. Members of the cluster encode proteins that are structurally and functionally related to the C to U RNA-editing cytidine deaminase APOBEC1. It is thought that the proteins may be RNA editing enzymes and have roles in growth or cell cycle control. The protein encoded by this gene has been found to be a specific inhibitor of human immunodeficiency virus-1 (HIV-1) infectivity. [provided by RefSeq, Jul 2008] (NCBI Entrez Gene Database, 60489)

Increased expression (211):
SLFN14, TOMM20L, ECEL1, PCDHGB3, MICALL2, APLN, FOXR1, PAX8, SLC15A5, GDNF, PGBDF, DGAT2L6, PDILT, NTRK1, SLC6A18, COL20A1, ZACN, SELPLG, GOT1L1, ADGRE3, MGAM2, ASB17, ADAD2, GPAT2, TMEM132C,
EPHB3, STAP1, OR6J1, TLDC2, PRSS21, CYSRT1, HRG, ABCA4, GRP, SLC39A4, OCM2, PSCA, NEUROG3, MAGED4, S100A1, MUC20, ATOH1, VCX, RHOJ, AGA-DT, ZNF524, CD300LF, CCER2, MYH3, ZG16,
PLN, DNAAF1, SRGN, SMPX, MCHR2, PCDHGA9, CIMAP1D, SMIM35, SMIM31, GSG1L2, H2AP, TRAPPC14, DERPC, SEPTIN14, CES4A, ASB4, OR8G5, TLR8, F8A2, LOC124905976, OR11A1, CBLN3, TRIM67, C4orf17, KLHL30,
PCDHA7, AWAT2, PRR18, VSIG8, GATA2, KL, ACE2, NPIPB8, C9, NR0B1, S100G, EXOC3L1, FOXD2, CYP4F22, TTC16, GFI1B, PCDHGB4, C8G, LY96, TF, DMRT2, TBPL2, HSPB9, FOSB, TMEM31,
IL12A, FIGLA, OR1B1, PTGDR, WDFY4, GRIN3A, CHI3L2, GPR61, SPATA4, CLEC4G, FBP2, CYS1, ADAM7, POU2AF1, WFDC8, TBXA2R, C22orf42, MKRN3, KLF2, S100Z, ETNPPL, HCLS1, CCL15, GPR12, C9orf50,
CD37, RNF224, LAMB3, LMX1A, IL33, KCNJ15, MLC1, GALNT15, TSKS, TMEM45B, PPP1R27, ALLC, TGM7, FKBP1C, RIIAD1, PITX2, NPAS4, CYP2C19, ACKR1, CTSS, PLGLB2, POU4F1, SP100, QRFP, GSC2,
RASA4, LIMS3, POTEF, CMPK2, DAND5, PPEF2, ARSA, LYG1, MAP2K3, SAFB, CFAP77, C1QL1, ZNF677, RPA4, CDHR4, SLC33A2, TBC1D8, PKIG, BRWD3, SLC30A7, PYGM, SF3B2, ARFGEF2, HEATR4, IL7,
EID2, HAPLN2, PDCD1LG2, IMPA2, LRRC39, STX19, TBC1D9, POM121C, MMP28, CREB1, OSCAR, TPH1, TMEM70, ANKRD16, FLOT2, TRIM39, ABCG8, NSUN6, RTF2, SMIM10L2A, GBA2, SAMD15, SCTR, SYNJ1, HTRA2,
H2BC10, ZNF138, GTPBP1, ZNF621, ZBED8L, PROSER1, PRRC2C, SERGEF, BAZ1B, HMGCS1, DDX27

Decreased expression (109):
SLC67A1 IQCJ C12orf42 MMRN2 NPNT CLPSL1 PLEKHD1 TMT1B HIPK4 TMEM150B B3GNT3 MYL3 PLGLB1 MT1M ANXA9 S100A2 TMEM82 CSMD3 ANKRD42-DT GBP4 C6orf118 NHLRC1 OVOL3 GDA CD96
TXLNB EGFL6 SLC16A6 NACA2 GAGE10 PDZRN4 TMEM255A CRYBB2 IL21R KLF1 AKAP11 GLE1 MSH2 CHRNA3 ADAM32 RNF128 TBX6 TLCD4 STARD13 MTOR SKAP1 BCL2 HS1BP3 UPF2 SSRP1
BCDIN3D C22orf15 PPIC MTERF2 NEURL1 CYP3A5 COMMD1 TMEM231 TRABD2A PRRT2 MTMR7 RXRA MAGEE1 SNX31 CHRNB4 RABIF FGF12 DGKA RASSF5 VAMP5 PGBD4 PGBD2 ZSWIM1 DXO OPN1SW
ADGRD1 GLRB CKAP5 COL27A1 EEA1 C5orf63 CYP3A7 SCN3B PCDHGA1 PALM2AKAP2 ATOSA NIN CTNNA3 RAVER1 HPS5 SLC25A13 KBTBD7 ST3GAL4 ZNF217 MGAT1 KIF1B STX8 NEK3 BKGD CMC2
PAPPA2 TTI2 UPRT SH3BP5 ETFA PPIF DYNLRB1 COPS4 KIAA0586
